Organism: Homo sapiens
Source: Harmonizome dataset LINCS L1000 CMAP CRISPR Knockout Consensus Signatures
Set type: gene perturbation
Association: gene-gene associations by differential expression of gene A following perturbation of gene B
Measurement: gene expression by L1000 assay

Increased expression (250):
MAP7, ZDHHC6, GAPDH, S100P, CXCL12, PTK2, LXN, PROM1, NEBL, MYH11, ACTA2, SPARC, SELL, PLAT, IGF1, LUM, PRKACB, PLN, CEMIP, PDLIM3, TARP, ID4, S100A12, DCN, ATP8A1,
MPO, NR2F1, C7, KLK6, CEACAM5, BCL2A1, MICAL2, CPA3, CEACAM6, CLC, RNF144A, LYZ, AKT3, COG7, RNF125, GREM1, ITM2A, GNG11, ZNF652, TBX3, HBB, GIMAP6, FBLN5, QPCT, SRPX,
CPVL, CD69, FYB1, DNAJC12, WFDC1, IKZF1, PTGER4, SLC44A4, LCK, GSTO1, LCN2, CD36, GPM6B, RPL36, SKAP2, TRMT2B, FXYD6, PIP4K2A, GIMAP4, MYLK, CHN2, PRG2, ELF5, DLK1, CST7,
CDC42EP3, DACH1, SORL1, CD52, HOPX, ADGRF5, SORBS1, HLA-F-AS1, CXCL1, COL4A6, SRGN, AQP1, ADD3, CLEC7A, SORD, NQO2, MLPH, TLE4, ATP8B1, LGALS1, CDH3, LAGE3, PTGIS, RGS1, CXCL13,
TMEM158, ICA1, ZNF160, TM9SF3, PDZRN3, FCGR3B, RHOBTB3, PDE4D, CD3D, SLC39A8, NFASC, CD48, FABP4, CD2, SLC27A2, LSM5, NPIPB3, TCF7, ERAP2, OLFM4, LHFPL6, VWF, AZGP1, CBR3, MAP3K5,
MARCKSL1, ESRP1, EGR2, CNN1, AGTR1, EPHB2, IL20RA, FAM107A, ITK, RNASE6, GALNT7, PELI2, LCP2, ABCA8, SPINK2, SLCO1B3, LMOD1, CTSW, PARP8, RHOBTB1, SPARCL1, HSD17B6, NT5C2, ACP5, SLC5A6,
NMRK1, LPXN, MAF, FGF1, ALOX5AP, RARRES1, GREB1, FCN1, SVIL, RPS6KC1, RNASE3, CYTIP, COL6A3, SEMA3C, ANXA1, OGN, IFITM1, NAB1, HLA-DQA1, LANCL1, PBX1, IMPDH2, IL2RG, CD300A, P2RY13,
NTRK2, PTPRD, LPAR6, CXCL8, SNCA, RAB32, GALC, CPE, HACD1, SRPRA, LGALS3BP, TBC1D4, COL1A1, GLIPR1, DPYSL3, PRKCQ, MXRA7, MS4A4A, ACSL5, EVI2A, STON1, S100A8, MYB, GALNT3, FTO,
PCDH9, PTPRN2, RSAD2, FSTL1, SPRY2, CLDN3, FMO2, XYLT1, CLEC2B, GTF2H5, POLR2C, CYTL1, TCN1, DACT1, RPL26, KCNE4, NDRG2, AIF1, NCAM1, ID1, POMZP3, NIBAN1, ACTG2, ENG, GYPC,
SYNE1, PRR5L, LY86, GOLGA8H, GUCY1A1, PPM1H, NR1D2, POLR1D, TNFAIP3, COXFA4, CEACAM1, FGF13, ERG, SOBP, LTF, EHF, VCAN, IL33, COX15, DIXDC1, COL4A5, DAB2, ECM2, ALDH1A3, WIPF1

Decreased expression (249):
SYNGR3, AMDHD2, CD40, GLOD4, CA12, NXN, DEFB1, AHNAK, KRT15, PERP, APOB, FGFR3, KRT14, FADS3, MAMLD1, PXDN, KRT5, KRT6A, PENK, SYBU, PEG10, TMEM45A, L1CAM, GSTA1, H1-2,
MAGEA3, F2RL1, FGG, KRT6B, EIF5B, UCP2, ALB, NVL, GBA1LP, MAGEA1, TBC1D9, CLTB, ANXA4, EMP1, SLC3A1, FGB, EHHADH, KRT13, CA2, PPL, MDK, CRIP1, SERPINB2, STC2, TMT1A,
EFNA1, TTR, KRT16, NEAT1, RHOD, ZNF395, KRT8, S100A2, DSP, SPRR1B, SPRR1A, TMPRSS4, CYB5A, KRT17, E2F2, ACVR1B, CRP, ETNK1, CRYBG1, IGSF3, FAM110B, IL1R2, SLPI, NCOR2, PPP1R3C,
AKR1B10, SERPINH1, TIMM22, MT1G, CYP4B1, AHSG, BCAT1, DHRS2, CIAO3, APOA1, ORM1, CD9, SPRR2B, SPINK5, GAS6, S100A10, SLC6A8, MAGEA4, TRPM4, EXT1, ARG2, RBM47, SCARB1, BAD, IGFBP1,
MGLL, EEF1A2, SETBP1, ASS1, USP7, STMN2, SPP1, AMBP, EFEMP1, FGA, HSPA4L, PYCARD, XIC, PAPSS1, HMGN3, RRAS2, KLK5, LGALS4, ANPEP, EIF4G1, SOCS1, OBSL1, YBX3, PLK2, SIRT3,
AQP3, SDC2, UGT2B17, FOLR1, APOC3, FOXD1, WDR91, APOA2, SH3TC1, SCGB2A1, PRAME, ENO2, ARNT2, EXOSC7, STC1, NME3, PITX1, C14orf132, CAPN1, SFN, ENAH, NFIC, DDX21, SULT1C2, MT1X,
SYNE3, RHCG, MMP16, SFTPB, ANKRD36, GSTM3, CHEK2, LOXL1, NELL2, SST, POU2AF1, MAFB, GPR88, LY6E, LRRFIP1, COL9A3, TFF2, VAMP8, UGT2A3, EZR, DNAJC2, HIP1R, EMX2, SELENOP, LMAN2,
PPIG, RORA, WASF1, MECOM, TM4SF4, ATP1A1, ZNF195, SSX1, APOH, FXYD2, SERPINB3, TNNT1, TYMS, SLC39A14, WDR13, HSPH1, TPP2, MAOA, EXOSC4, MAGEA12, DBN1, CBS, COL5A1, PKP1, MYO6,
CTSE, LAMB3, LOX, MRPL18, ANKRD11, TUSC3, PRKCSH, CHD4, ACADVL, CTSV, H2BC12, CTDSPL, BRD4, RAMP1, RUNX1T1, PLCB1, DRAM1, SAA4, CLDN1, ABCA3, PLBD1, RRAD, CNOT4, LUC7L, HP,
LIN7A, CLCA2, S100A14, IL17RB, SERPINB8, DPP4, SHC1, MTCL1, RETREG1, GNL2, VSNL1, CCDC68, PTP4A3, PTGER3, NBEAL2, LY6D, ABHD3, SH3GLB2, AKT1, MEST, SWAP70, CHST15, NSUN5P1, CNN3

Set: SIRPB1
signal-regulatory protein beta 1. The protein encoded by this gene is a member of the signal-regulatory-protein (SIRP) family, and also belongs to the immunoglobulin superfamily. SIRP family members are receptor-type transmembrane glycoproteins known to be involved in the negative regulation of receptor tyrosine kinase-coupled signaling processes. This protein was found to interact with TYROBP/DAP12, a protein bearing immunoreceptor tyrosine-based activation motifs. This protein was also reported to participate in the recruitment of tyrosine kinase SYK. Multiple transcript variants encoding different isoforms have been found for this gene. [provided by RefSeq, Feb 2009] (NCBI Entrez Gene Database, 10326)
Link: https://ncbi.nlm.nih.gov/gene/10326
